Organism: Homo sapiens
Source: Harmonizome dataset Carcinogenome Chemical Perturbation Carcinogenicity Signatures
Set type: small molecule perturbation
Association: gene-small molecule perturbation associations by differential expression of gene following small molecule perturbation
Measurement: gene expression by L1000 assay

Increased expression (1000):
LCN2, DHX29, ST3GAL5, ANO1, TREM1, MAMLD1, FOSB, EIF4G3, CCDC92, KIFBP, STAP2, ITFG1, KLHL21, MCOLN1, GNAI1, RSU1, UPK1B, PER1, TNFSF14, PLAUR, MSRA, STUM, BDH1, BCL7B, RAB11FIP2,
KIFAP3, FOXO4, OXCT1, TULP4, PLEKHG5, HLTF, PTK2B, PTPN6, DDR2, NFIL3, FAM20B, SPOUT1, RELB, PAF1, DDX60, DPH2, KIF1B, SERPINE1, DYNLT1, ADRB3, MYT1, TNFRSF1B, RSF1, NCBP2, CARMIL1,
TBPL1, KEAP1, TBKBP1, BNC2, SKI, PIK3R4, DNMT3A, NXF3, CLCN2, POLR2K, TRPV4, RPS6KA5, C2CD2, ERCC5, LTF, CYP2C19, TAF1, SAMD9, LPGAT1, UAP1, MRFAP1L1, BAHD1, NENF, SLC35E2B, PRKCD,
TTC3, DNAJC13, PHF21A, DFFB, CCL4, PCDHGA9, CNGA1, NR4A2, AQP6, P4HA2, FBXO46, ITGAX, SUN2, NSD1, PWP2, DCX, PDE1B, TRANK1, PIP4K2A, ACVR2B, CALM3, GET1, MXD1, FRS2, CLEC7A,
COMMD3-BMI1, TRAK2, ASTE1, SMARCA5, TRAPPC10, NFKBIB, CRYBB3, KCNH4, CCS, ABL1, P3H3, GFPT2, ZFTA, CENPC, NXF2B, PLXDC2, CD33, HOXA1, FLRT1, CTBP2, PRKX, GHR, RTN3, ATAD2B, TEX30,
PRRX1, NFKBIE, CBX6, INPP5E, EDA2R, SLC19A2, WBP1L, INPP4B, FURIN, CARD14, CYP2A13, WEE1, ABCC5, CGB8, KCNQ4, CDK5R1, CTSO, DUSP14, KLHL1, GCGR, GATA1, KIF13B, TATDN2, P4HTM, NFIX,
FEV, SNAP29, SATB1, RNASEL, IFNG, LMX1B, ALDOC, PZP, STX11, PMAIP1, CROCC, ATG2A, SRF, NCK2, ASCC3, OVOL3, PPP1R13B, TREML2, CPNE7, CD40LG, CD83, RYK, ADO, TNFRSF14, CRYBG3,
METTL18, TCIRG1, FOXO3, TET3, PBX1, GRAMD2B, SLC28A3, EYA2, NR3C1, TP73, SRD5A2, PER3, RPP38, MYO19, BMPR2, LAMB3, NOL9, FANCE, PDZRN3, VPS35L, GFOD1, GTPBP1, HAS2, CEP131, NSD3,
STX12, NR4A3, CHIT1, KIF5C, RBMS3, CLBA1, INTS6, SPIDR, PLEK, ARHGEF18, CIRSR, HCAR3, KLF3, SLC35A1, APOBEC3A_B, GFPT1, KCTD17, PODXL, ABCC4, FOSL1, PIAS3, VAV3, WNT7B, CDPF1, TBC1D10C,
LOC102724428, WDR4, LAGE3, CTR9, PAGR1, SLC13A4, UFSP2, KAT6A, LY75-CD302, NFKB2, MTREX, SYNPO2, CLCNKA, LRRK1, INPPL1, KCNJ9, GAA, MIER2, SPTLC2, ALDH1A3, CXCR4, CDA, IVNS1ABP, DHX58, MYO16,
GRHL2, PRR14L, ATN1, PIK3R3, KDM7A, NHLRC2, SLC4A5, CYP4F12, LY6G6F-LY6G6D, MCMBP, CBR1, CASC3, NPIPB6, PPARG, ULK1, MCTP2, TGM5, BLTP1, ING1, MYLK, SMARCA2, CLIC3, ADGRB1, SCYL3, PNKP,
MORN1, GFRA1, RDH16, SUV39H1, TIPARP, APBA1, HOXB3, PWWP3A, PGLYRP4, SIPA1L3, INTS3, FMO1, PRKCQ, SCN5A, C1GALT1C1, COMMD3, ZDHHC6, CPLANE2, MAPK7, HERC6, TERT, GNL1, MNT, DPY19L4, ITGA2B,
SMNDC1, ACP2, EFCAB14, MBTPS1, EGR3, ZBTB39, C1QL1, SMARCC1, STIMATE, HROB, ADAMTS2, LBR, DRC11, ZC3HAV1, SART1, PAX8, MGA, G0S2, FGF23, VRTN, RARRES1, ABCG4, KAT6B, DENND4B, HAMP,
DKKL1, RSRC1, PEX11A, CHD9NB, LTC4S, TBX19, SH3D19, NHLH1, PFKFB3, DFFA, GPR161, SPAG5, CLIP3, ADGRF1, PFN2, LRFN4, CHD3, SERPINB7, FGF17, ETV7, RUNX3, PRDM5, TNFAIP3, COQ4, EIF4EBP2,
SCUBE2, SACM1L, BHLHE40, NCOR1, GAS1, DHTKD1, ATP6V0A4, PCNT, NR4A1, STS, COG4, PSTPIP2, GHRH, POLG2, BRAF, FRMD4B, CCKBR, PSTPIP1, RRP1B, CASK, WASHC5, KIF25, ANKRD36C, DCHS2, ALPG,
BLTP2, ST3GAL1, PRRC2B, GLI3, CARD9, PLK3, HERC1, PLCB2, ZC3H11B, PAPPA, WDR7, NSUN3, MADD, CDH15, COL5A1, DCLRE1A, SMPD3, CCDC85B, DNMBP, DYRK1B, GOLM1, TFDP2, IFNB1, SSBP3, MMP9,
SAR1A, PLEKHS1, HSPB3, SERPINB10, SZT2, IRAK3, CTC1, GOLPH3L, MLLT11, HNRNPL, PIP4K2B, CD38, DUSP2, VEGFC, SLC13A3, KCNH2, TRAM2, HDAC2, GAPVD1, CCNE1, TICAM1, B4GALT1, ZBTB22, STK17B, UPF3B,
GLUL, SLC9A8, ZNF783, TP53TG5, ADRA2B, CST7, PGPEP1, PTPRT, ELF3, SNAI1, XPNPEP1, INPP1, IGF2R, FOXE1, PARVB, EYA3, TREH, RBPJ, STAT5B, WNT16, H2BC21, KIF21B, CEACAM4, FYN, CCL8,
DECR1, TRPM6, COL11A1, TLE3, MAP3K12, MMP8, SEMA7A, B3GNT3, SMIM44, PORCN, PTGES, SLC28A1, ATF7, ATP12A, PNN, GALNT12, GSTT4, HBE1, HHAT, IQGAP1, CDC20, L1CAM, PLS1, NME7, ARMCX4,
GTF2E2, EHBP1, SLC26A4, PER2, ANP32E, LY6E, THAP11, EZH2, GDF10, ANKS1A, HAAO, TMEM50A, KDM6B, TBX6, PAPOLG, HMGCL, PIGK, EIF5AL1, SLC20A2, PKN1, P2RX7, DOCK2, MALT1, H1-1, BBOF1,
ACACA, MAGEL2, MPRIP, HOXC8, HERC2, HOXA11, CDV3, NUP133, VRK2, GOLGA3, CYP2A6, IL1B, APOL1, ATAD3A, UBXN1, ZNF318, NAA11, HIF3A, KCNK1, THRAP3, PKNOX1, LUZP4, SPTLC3, POLA2, TNK2,
MUS81, ODAD2, ZGPAT, CCL2, CIZ1, KRT17, PIP5K1C, HOOK3, STAMBP, DMXL2, SAA2, SOX10, GSTM2, NBPF10, CSAG2, RBM4B, NME8, DLX6, ENOSF1, PRSS53, DNAH7, NADK, POLL, EEF1AKMT4-ECE2, LARP7,
FGR, ITGAM, DCUN1D1, OCA2, SOCS3, CLIP4, ADGRE5, DEPDC5, CLK4, EFS, OR2H1, NDUFAF1, MAGEA6, SORBS1, BCHE, ZNF224, IBSP, DEAF1, RCN3, OBP2A, SCARA3, MS4A5, DCUN1D2, FOSL2, BLMH,
SOX21, WIPF1, ATP6V0B, PRAF2, EMX1, FUT5, TSPAN5, FAH, GALNT15, PPP1R26, LOC107987462, SNX27, STX1A, RFX1, CCL3L3, DOCK5, KCNAB2, RNF39, FES, PHACTR1, EDN2, UNC13A, BACE2, CAPN6, FIBP,
GALNT11, CLDN9, KCNAB3, POFUT1, ERCC2, TBC1D17, MEF2C, PKDREJ, PRUNE1, MED12, ZBTB40, LHX5, GSK3B, LOXL1, PRB3, TRPS1, COPG1, PLCG2, ZDHHC18, APOBEC3G, SYCP2, CYTIP, PRDX5, ALMS1, ANAPC2,
GABBR2, ZNF629, PRKCH, C5AR1, NBR1, SLC25A24, TAF12, PSMD10, INPP5J, RIDA, MECP2, CCP110, CYP4A11, PILRB, HSF2BP, INSL4, VAPB, PLPP6, SLC22A7, STEAP3, PARP6, AMOTL2, PLA2G2D, CTSL, IGF2BP2,
FGF6, TBC1D1, SLC35D2, CHRNG, PLOD2, BMP3, HOXD10, LSM1, SIM2, ARPC1A, XPC, ABAT, LUC7L2, NPHS1, SUSD4, DYNC2I1, NOD2, C3AR1, IQCE, UBE2W, SLIT2, PEX6, MITF, APOL6, TAGLN3,
SPTAN1, TJP3, PLAAT4, SYNGAP1, SYK, CTSS, SLC11A1, ADAM19, GNB3, LYRM1, PRSS22, GRIP2, KCNJ5, KANK2, HOXD11, EML3, WNT5B, RPP25, ZNF282, HCFC1, TP53BP1, KIR3DL2, NOX5, TANC2, SPAM1,
ELMO1, HBZ, N4BP3, WNT4, ACKR5, CHRNA10, SPATA31A3, NTSR1, DUX4, MAGEC2, PSG2, ATP6V1H, FER, PSMB6, SSTR3, EDC4, MEPCE, HTATIP2, TWIST1, WDR19, TTI2, TNP1, COLGALT1, NCAPD2, KDM8,
MYL9, SYF2, TIPRL, ERN1, CPSF4, YTHDC1, ISYNA1, NT5E, PCDHGA8, EPHA4, COL6A1, NNT, ADH7, CASP2, PLXNA3, MMP19, CCNDBP1, HCN2, LAMA5, NAAA, ZNF324B, CCND3, CES1, GPR183, CBX5,
KDM5C, TCF20, PIGU, FLRT2, KRT83, ERMAP, TRAF3, DDX46, CETN3, CYTH2, SOX2, KCNK5, PRB4, SSTR4, KDSR, SEMA6D, WFDC2, ERO1A, ZMYND11, PTGES2, SERPINB2, DTNB, GGNBP2, PCCB, HSD17B1,
EXOSC10, SOX13, ERC1, IFI35, ANKRD26, VAV1, LMBRD1, SLC22A6, TPSD1, ARSD, LGI2, MACROH2A2, UBXN7, GOLGB1, CHRNB2, KLHL12, RPAP1, FUT2, FAT2, DDN, PAX1, ELF4, SLC25A14, CCNL2, TWSG1,
TGFB3, GNAI2, RARG, PODNL1, SMC1A, NUP93, VPS50, GCDH, RNF19A, WIZ, IFIT2, ENTPD7, NR1H3, DCXR, PRKAR2B, CRTAP, ATXN3, LRRN2, CR1, PRPF38B, ZBED5, RND3, ELP4, POLR2H, CCDC87,
GPC1, ACOX3, MAP3K4, ADRB2, CLXN, CBR3, EP400, KLHL11, AURKA, ELAVL1, ZDHHC14, MMP2, ZNF124, ATP7A, TERF2, GTF3C5, RAPGEF3, PPP1R17, EFHC1, UBQLN2, OTUD3, GYPB, SH2D4A, ZNF331, NCR2,
BCL2, PRSS21, FAM168B, TLR2, CHERP, PSMB10, CYP4F3, CSF1, ARAP1, TAF4B, STX2, TENT5A, XYLT2, HECTD3, PRICKLE3, ZNRF4, KRT4, STX8, EHBP1L1, SLC15A2, ASB6, TMEM59, FOXD1, SH3BP1, ABTB2,
RBL2, MAST3, FXYD5, RGS16, TNS1, BBX, MEF2D, LOC107985101, TOM1L2, SLAMF8, RARA, RRAGA, OXCT2, ANGPTL2, B4GALT5, PLCL1, CD163L1, DCTN6, ATF5, SEMA4A, NCF1, MTOR, HNF1B, TAS2R13, CUL1,
SREK1, CAV3, KDM5B, YME1L1, MKI67, MRPL18, SH2D2A, IFNA13, APOBEC3F, BUB1B, F7, DHRS9, SFRP1, DRP2, AKAP11, COL1A2, TNR, NOS1AP, PDE2A, PARP11, LIG4, MPPED1, RPL39L, NTF3, UCP2,
JAK2, ARMCX2, ABI3BP, FAM124B, DYRK3, FRAT1, AREG, WASF2, QSER1, TCTN1, IGHMBP2, PLXNB1, NFAT5, DDR1, KLHDC4, PHKG2, BRWD1, SSRP1, PHF2, BIRC2, MMP13, OPRD1, COX17, FHIP2B, ZBTB14,
HIC2, MON2, RER1, COPZ2, UBE2L6, NSMF, GRIN2A, ARID3A, FTH1, ZBTB7B, EVA1B, NUP155, TBC1D2, ALX1, AQP9, PTCH2, SLC1A5, BGLAP, CYTH1, AAMDC, TASL, SCRN1, IFNAR1, GMIP, ABCD1,
ASH2L, CTPS1, CYP2E1, CHAD, MNMIP1, TTLL3, SIRT2, CPM, PRSS23, GRTP1, NLRP2B, TRMT1L, HBA1, CSTPP1, PKLR, MAP3K19, ARL3, KLRC1, ALDH18A1, SMG5, ATOSB, WRAP73, CYP1A2, TSPAN3, WDR3

Decreased expression (944):
CNDP2 FABP5 PKIG TRIB3 PPP2R5E DNAJB2 CGRRF1 RFC2 LOC124907782 CD58 DUSP6 CEBPZ MAPKAPK5 TM9SF3 ZW10 TARBP1 PHKA1 DHRS7 CD320 ABHD4 DNAJC15 RNPS1 GDF15 ST6GALNAC2 CLPX
TNIP1 CIAPIN1 ZNF586 GATC SMN2 BAX MAP2K5 SLC37A4 PECR VGLL4 ERBB2 KCTD5 TXNL4B PTK2 SLC7A5 GRN CTNNAL1 MRPL46 TEX10 SMIM40 SPRY4 PDZD2 TMEM186 HMG20B SKIC8
SYNGR2 AIRIM PWP1 ZNF12 SPRED2 PPCDC YARS2 UBA2 RFC5 HYOU1 STARD3 MCAM BMP4 RWDD2A TSEN2 IARS2 UBE3C RPS6KA1 NUBPL RBKS MRPS7 GUF1 PGAP3 PMM2 DLAT
ENOPH1 HMGCS1 ARPP19 NT5DC2 UGT2A3 NDUFAF4 POMGNT1 PUF60 TLCD3A CNIH1 DNAJA3 NIP7 COX6A1 GARS1 TIMM22 LDHD TUBB6 SPRYD7 CDC25B NOSIP FAIM BFAR DENR GTF2F2 NAT9
ARPC2 NAA16 NPR2 YEATS4 SLC35A3 FASTKD5 GNAS MTNAP1 ATF4 DNM1L NUP85 ITGAE TUBA4A BCS1L HSD17B11 ABT1 MRPS18B CRBN PSMD3 RPUSD2 DUSP3 SAP30BP SGTA CCNC TTC12
ATG14 DEPP1 ARSL ACSL6 COG2 CCDC86 TBC1D31 ETFA NDUFA9 RPL39 NRIP1 STK16 CHEK1 STAT1 ELOVL2 OXA1L ADGRG1 MLF2 ACTL6A GRB2 REG3A DDX5 SALL1 PSMA6 IPO13
GRB7 SPINK4 ETV4 GEMIN8 RASSF1 MTMR14 SRSF8 NDE1 H2AX SLC25A16 RITA1 LACTB2 SDHD LGI1 TMED2 ZNF551 ZNF263 AMZ2 NKAPD1 GET3 ATP5PD HIKESHI ASNS SLCO1C1 ARL5A
REG1B EXT1 ATP5MG EMC3 TAGLN2 AP5M1 DMAC2L TACO1 PRSS2 MRPS11 UBE2J1 PIGH ALDH1A1 CRY1 WASHC3 NOL3 ZNF706 MAGT1 TMED9 ACP6 NOP16 SDC1 ATG4B CCDC59 PSPH
SLC7A11 RPAP3 UFM1 NSDHL TINF2 SMIM10L1 CLCA1 ARPC3 RAB35 DEFA6 METTL22 WDR45B EMC9 AGTPBP1 EDNRB EPHB3 AKR1B10 ENO1 SAP30L KXD1 CDC42EP1 ACSBG1 ARID4B ARID5B FGFR4
XPNPEP3 TMEM177 REG1A EIF4H ERH NEDD9 KCTD2 EXOC5 COX11 TIMM17B CTPS2 L1TD1 TMEM43 CLSTN3 RWDD3 MACF1 HMGXB3 DEFA5 PID1 FOXA2 TAC1 MORF4L1 TRIM36 CBLL1 YIPF4
WWP1 GABRB1 NEFL TRIM9 UGDH SHC1 MRPL33 ZNF761 FZD2 POP7 LMO2 TKT JMJD4 IREB2 TIPIN MRS2 PRMT3 CHAC1 METTL16 SNRPA CPE ZNF675 XPOT UBE2D2 RPS23
SPINK1 TMED7 PXMP2 METTL2A LYZ PRKRA ISCA1 TIMM44 HAPSTR1 PPP2R5D MRM2 ZNF426 RTRAF ANAPC10 ASDURF PPEF1 BLTP3B KATNB1 MAPKAPK3 F2R SLC35F2 LLGL2 MUC2 SLC12A2 SEC61G
FHL5 DIRAS2 TMEM267 SLC18A2 WDR77 EIF3B LPAR6 TAB1 PARP2 GNA12 PSMD7 METTL17 ADSL KHDRBS3 KPNA2 RPP40 CCHCR1 RASAL1 ABHD3 SLC23A1 ZNF140 HKDC1 DDX42 HMOX2 SPRING1
DCK UTP18 ATP5MC3 DCAF17 ELOC TENM1 CHST7 SDHAF3 TEAD4 MAEA AGPAT5 RPS25 MAP3K7CL PSMA3 RAI14 RMDN1 SYBU FBXL6 MPHOSPH9 KRT6B MAPK13 TRMT61B CST1 RABEPK OLA1
GOLPH3 PRMT1 CD44 GPR19 DENND2A DNAAF2 CD101 HTD2 NTAQ1 PTPRE SYNJ2BP NCKAP1 PEG10 S100A10 NR1H4 ARL6IP4 BRINP1 SLC3A2 IDH3A MRPS35 SLC33A1 H2AZ1 NGLY1 ZNF254 TDG
ZNF202 DHCR7 TPD52L2 MRPL39 UBE4A CNPPD1 SPAG16 COX7A2L INTS15 AMPH OPLAH SPON2 NDUFAF7 WBP11 COX6C SUMO4 CAAP1 ARHGEF26 NOP2 DOCK4 SORL1 PEBP1 NUP42 SRSF3 AP1AR
PTPN20 ZNF322 EIF5 MARCHF7 APEX1 MTMR12 RGS2 ID2 BCAP31 RNF5 HIVEP1 AMDHD2 NFYB RNASE4 UBE2N IARS1 KBTBD11 MKNK1 PCNA SRSF9 SNRPB PAM16 IDH3B KCNMB4 NCAPH
FOXF2 PRKAB1 RTN4 MDH2 KCNK12 RPLP1 CBX3 THAP4 PLAT ISCU P2RX4 DPAGT1 FLT3 SLC47A1 CCDC47 SPA17 TMX2 ODAM GRM8 RAB15 OSGIN2 NSUN5 S100A14 MRPL49 ORC5
ZNF8 TM4SF1 TCF7 MYRIP IST1 SGPP1 TRAPPC4 IBTK ZFP69B CNTNAP2 GIPC2 GGCT HSPA4L PSMD12 ARPC5L RNF4 H1-0 CAMTA1 CYB5A GEMIN2 NUP54 TARS1 UQCRC2 DOLPP1 SLC39A1
CLDN5 NFRKB RHBDF1 LRRTM4 ACSS3 SNRNP25 BAG5 HOXD1 VEZF1 HJURP TNFRSF11A RPS15 DDX11 ACADSB GAREM1 PLA2G1B TGFBI LOC128125814 HAUS6 UQCR10 DPYSL2 DR1 AP1S1 SDR39U1 DRG2
LRRC8E TTC31 VPS11 TACC2 TMEM144 RGS19 NAP1L2 ZNF587B ABCD2 DKK3 LIAS SRP9 METTL8 TUBGCP5 SLC28A2 H2BC12 TRAIP SRP19 ILKAP ZWILCH HYAL2 HSPA1A TMEM134 ZNF410 PHF14
RLN2 TMEM94 ELOVL4 DUS4L PCIF1 GPC5 MLH1 TCEAL1 DNPEP MMP11 SDHC ZC3H15 TOX4 TNFRSF1A TSPAN8 SNRPF BAALC GLT8D1 SOCS2 YWHAQ CHRNB1 SBNO1 IL33 SPC25 ZBTB10
ZMAT5 MBIP FZD4 INTS12 JPT1 NPDC1 BTBD1 BCL2L13 GLO1 GPR22 EML4 QPCT CCL15 DGKE ACAD8 POLR3F FGF4 BAG3 TIMM8B SNX11 MTHFD2L KLHL7 OSBPL10 ATP6V0C BZW1
GUK1 NDUFA7 ENTREP2 EIF4E CYP27A1 LSM5 ANXA5 BBS4 GALR3 TTI1 CRCP BRINP3 RHOT2 APRT DAD1 RPL23A COX5A HEATR3 SRSF2 STAB1 COL5A3 VMP1 PEA15 AK6 PERP
AQP4 ANAPC5 NUDT13 HADHB NXT2 F2RL1 RPL41 THEM6 IFI44L POLR2E GPC3 COPS7A PRPF40A NAE1 PLA2G12A ZNF304 MTERF4 YBX3 ABCA8 CILK1 FLRT3 SLC39A7 TCFL5 RAPGEF5 HIRA
UBA3 CENPS-CORT DTYMK LYRM9 DHRS7B UBE2S DDA1 SARS1 CAPNS1 RFC3 TXNDC5 ZNF682 PPARGC1A CNKSR3 MX1 RCC1L KLC1 MTF2 CTRB1 ZNF232 THOP1 ACOT2 PPP1CC CA5A FCER1A
SALL2 RPS18 IER2 FCF1 CEBPG AACS KCMF1 REXO2 KDM4D FDXR CCNB1IP1 PCSK7 CTRB2 RAB11A AIMP2 SEPTIN9 DBNDD1 EPHA5 MOCS2 GOLT1A EEF1E1 CAPN9 FABP7 MKKS EDEM1
XRCC6 ARL2 EIF2AK3 SPAST PRPSAP2 SHMT1 POLE2 ALKBH1 NUP62CL NAGPA PCSK5 ALDH3A2 ZPR1 ZSCAN5A ENTPD1 HSPA12A OGDH XPO4 HINFP CCNT2 LCK CANT1 FASTKD4 CREB5 ZNF7
ZNF207 TMEM254 ADIRF MCRS1 DDX41 AMELX CD34 ITGA7 UNC119B SUN1 FASTKD1 CKLF-CMTM1 NUP37 PSMC6 DCAF11 FICD THYN1 ARF1 DENND5B TRAPPC2 MSMO1 UCKL1 H3-4 IL26 MAGOHB
DNTT SCRG1 TRIM27 PDSS1 GMDS RPLP0 NXPE3 FKBP3 TAF9B COPS8 UQCC1 CYTH4 NUDT1 CHMP1A ADI1 GTF2H2C ATP5ME ST6GALNAC5 RAPGEF4 GOT2 TSPOAP1 WDR73 PLA2G2A CDK12 STXBP3
CADM1 MORC4 ELOB COCH UPP1 TUBA1A TAX1BP1 LRRC40 FLT4 ZNF155 EEF1A1 UFD1 PPP4C RMND1 INHBE TNFRSF12A TMEM135 TTPA THAP10 PAQR5 PAIP1 ZNF623 ANKLE2 PEX2 TRIL
SNRPA1 GMFB PIGC POC1B-GALNT4 ALPK3 AKR1C3 ING4 MYO5C COXFA4 RNFT1-DT LGALS4 PTGES3 HADHA RNF128 TCTA METTL3 ZNF141 NLGN1 LYRM4 MBL2 MYO1A NDUFA1 ADAM2 MTCH1 MRPL57
GPS1 TMSB4X LRPPRC LEMD3 PLLP NQO2 ZNF76 TPD52-MRPS28 PLEKHF2 MED17 CHURC1-FNTB FXYD2 CSTA ABLIM1 SCD CCDC198 CARD10 ARCN1 GORASP2 DDC TUBD1 RPS5 CD99 ELMO2 ZNF814
KIAA0319L BEX2 R3HDM4 PEX19 GGTLC1 LYPLA1-TCEA1 DMAP1 ARGLU1 ORC3 CDO1 NOC3L ACTR10 PTCD3 AOC3 FADS2 MRPS15 DNAJB14 DECR2 NDRG4 PSAT1 THSD1 ZBED8 RASL12 ITGB1BP1 RFNG
COL9A3 PHB2 TUBB2A CYP3A5 ECI1 RND1 SNRPC GAS2 TBCC ART3 MSRB1 ENDOU IFT27 TUBA1B PLPPR4 ANP32A CPB2 CXCL14 UBC PACSIN3 NDUFB3 PSME1 FUBP3 GTF2H3 THAP9
MAP3K14 TUBB2B RBCK1 TSPYL4 PIGF SERPINB1 DNAJB6 ABCC2 SNN MPG MYL12B PRSS3 ITM2B RANBP9 SRPRA RIC8B NOL11 ARPP21 ORC4 RGS3 MED6 HPCAL1 PABPN1 PSMD8 SLC38A6
ATG3 MPZL2 SBSPON SF3B5 ITGB4 VSIG2 IFFO1 DND1 PLN ATP1A2 CLCN4 PDIA6 DIXDC1 SOX18 GAPDH MEAF6 C6orf89 VWF OGFOD2 CDK5RAP1 RAN PLEKHJ1 ANG ZNF134 ABHD11
CDH10 AKIRIN1 PLIN3 PLAC1 AP2M1 CDC25C EXOSC8 SNX16 ATP5PF NARS1 TBCE ANKEF1 ZNHIT6 ZNF34 IRF9 IFT70A IL1A CEP72 TBC1D15

Gene list: CRCGN011_HEPG2_24H:I24
sulforaphane 0.62 um perturbation at 24 h in HEPG2 (Carcinogenome)
